Organism: Homo sapiens
Source: Harmonizome dataset LINCS L1000 CMAP Chemical Perturbation Consensus Signatures
Set type: small molecule perturbation
Association: gene-small molecule associations by differential expression of gene following small molecule perturbation
Measurement: gene expression by L1000 assay

Increased expression (261):
FAM107A SOX17 TRPC4AP MMP26 HOXB6 MAP4 TUBA8 HPSE2 KLK7 ACTB SEM1 CD226 ITPKC IER3 CCND3 PPA1 LIMA1 SCNN1A IL12RB1 MAL SFTPC SFTPD CCL2 ADCYAP1R1 SIT1
KLK8 SERPINE1 MATN1 PCDHA3 SYT13 DDAH2 DSG3 MVP RFXANK RAB35 SCGB2A1 PDZD7 LIMS3 SFSWAP MAP3K12 GABBR2 GAB2 PITPNM1 AGPAT2 HTR3A OR2H1 TRPC2 IQSEC3 SLC16A8 PRPF31
MED1 AMH PCBD1 MPPED1 DEFB4A JUN PKLR APOA4 NOLC1 SEC14L1 SPAG7 MAPK9 APOBEC3F HSP90AB1 UBAP2L MFAP2 F2RL2 NADSYN1 STX18 HDAC11 CLIP3 CLDN3 GBF1 PGLYRP4 SAFB
TMEM143 PDE6G CACNG5 PGS1 ADRA2C PFN1 HNF1B HSD17B8 MYL3 WNT11 PPRC1 HCG9 SLC28A1 FOLR1 C1QL1 RARRES2 FAM131A GNA15 IGFBP2 SFTPA2 GATAD2A ITGB7 RHOC NECTIN2 PARL
AATF GMEB2 UCP2 OGDHL FFAR3 HOXB5 SLC6A11 AGER APOL1 WDR77 RHO SCN10A OR1D2 GPR20 MAP4K1 EPHA1 SPON1 TEC TRO CH25H CLDN9 GUCA1B PRKCD EMD TRPV2
DSPP MRPL12 ATN1 PSTPIP1 MAPK8IP1 UNC93B1 GNL1 TAF6L IL22 NOVA2 HEY2 RNF126 RASSF7 MC1R EVX1 PDCD11 NDST1 IHH PELP1 GH2 SFTPB ZYX KIF1C SEMA6B SEMA3B
PUS1 ALPL TBCB DCBLD2 PRRG3 HOXB3 DOK5 DEFA6 RNLS NISCH ZDHHC24 ARF5 RYR1 ZNF787 TFPI ILRUN SLC9A3 HOXB2 STAB1 AVL9 TNNC1 CTDP1 TNFRSF1B ADAM19 TCEA2
SLC12A4 ELF3 LRRC41 KLK6 RPL11 COG4 MAP1S PRKY STK17A GALR2 BLTP2 ELK1 CLDN5 BAK1 AANAT GDF10 DDX54 NNMT ARL4D TNNT1 CYP1A1 MDFI MXD1 PEX16 GPR107
TRPV4 NPR1 ARFIP2 OXT PRB3 TRAF3IP2 KANK3 WT1-AS ISYNA1 BMS1 AQP5 APH1A CDHR5 ZNF428 ZNRF4 EXOSC7 CLCF1 ABL2 LARP4B MFAP4 PCBP4 IGF2-AS CDR2L POU5F1B AQP6
MYBBP1A WDR4 GJA8 KLF6 TSEN34 DNAH2 SERPINA1 CTNNA1 BATF RNF126P1 CES1P1 BIN1 DNAAF8 POTEKP PCDHB12 MMS19 SIRT6 JAK3 MRPL24 ANKLE2 CCL21 MT1E TMEM120B ARHGEF15 TICAM1
GTF2H4 TSR3 DUSP14 SMAGP LMX1B MMP15 FSHB KRT18 GOLIM4 AFG3L2 TNFRSF13B

Decreased expression (250):
ZFX, MLLT3, ACADSB, CWH43, SETMAR, CROT, ZNF518A, KCNAB1, CEP290, TMEM184C, GCNT2, ZNF177, AZGP1P1, ZNF112, SOCS6, GNE, ESRRG, RWDD2A, CC2D2B, FBXO5, ADAM22, SCN3A, THAP10, CASD1, ZNF37BP,
ERI2, PYCR1, SRSF3, CRISP2, CCPG1, COL8A2, STAG3, KPNA5, PSPH, DTWD1, DLEU1, PPARGC1A, COCH, CDK8, ZNF234, PIAS1, RASA1, STAM2, EPHX2, RIBC2, AP1AR, PGM3, TMEM45A, CMPK1, MINPP1,
AIRIM, KDELR2, RERGL, ZNF235, DBF4, SOCS2, FAM234B, ETNK1, ZNF280D, CLK4, PGK1, CCDC121, N4BP2L2, RABGAP1L, TMEM254, STEAP1, ATXN10, RAP2C, RPAP2, MORF4L2, MARF1, MEIS2, ZNF45, MLH3, ADAM2,
INTS6, ALG6, ORC5, ADI1, KCNMA1, GPR85, CEP135, ANKH, CGGBP1, ABCB7, NPL, AGR2, KIF18A, SGMS1, MOSPD1, DOP1A, MATCAP2, HMGN5, PLK4, CPLX2, SPATA7, ZBED8, IMPACT, PEX11A, GAL3ST4,
MED14, ZSCAN12, GPRASP3, SLC30A4, TRAPPC11, BRCA2, LIN7A, MNS1, SNX16, FBXO3, BTD, PIGV, C9orf40, PAH, ACSL6, PPM1B, HAUS3, SRRD, CDADC1, NEK4, PTGES3, GALK2, OAZ3, CCDC186, CSGALNACT1,
RPS4X, GNMT, DDI2, ZNF117, MTARC1, HTR4, ZNF107, PCLO, CILK1, TMC5, CEP152, ITGAM, CREBL2, P2RX2, RAD51, CYP39A1, TUBD1, ZNF266, RNF17, SPAG1, SIDT1, EPHA5, SEC14L1P1, DZIP1, MED21,
KCNN2, HMMR, TRIM52, MYO5C, GEMIN8, RAD17, FOXE3, SEC14L4, MCM9, P2RY1, NOX4, PUM2, DET1, PGRMC2, ACTR3B, PPP2R3C, MACIR, TUBAL3, SLC12A1, NRN1, NUP62CL, PRKRIP1, KIF4A, KRABD4, STAG3L4,
TTC12, NBEA, GIN1, ARSB, RINT1, EIF3L, SYNJ2BP, ZKSCAN5, GGA2, ALG13, TVP23B, RAD51AP1, COQ7, UBP1, SLC14A1, BTC, PLA2G5, NR3C2, OMD, SLC16A10, FECH, LTF, ETAA1, ZNF10, RYR3,
ECM2, MORF4L1, MINAR1, BCKDHB, BRINP3, RGS13, DNM1L, DBT, KRIT1, GAN, CRCP, SYCP2, ZNF180, PIGB, PDE5A, SESN1, RLIG1, SLC8A1, HAUS6, HOXB13, PPP1R3C, SPATA6, PAFAH2, TXLNG, MIR600HG,
RORA, PEX12, PNPLA4, CTH, SLC25A17, STIL, ARL6IP1, HBS1L, PAN2, B3GALT2, HPS4, PBLD, MIA3, MTMR9, FZD7, ACP6, CERK, ITPR1, FAM3C, MTHFD2L, DNAJA1, ST13, CDC73, SBNO1, RNF6

Gene set: BRD-A76076412
